Organism: Homo sapiens
Source: Harmonizome dataset LINCS L1000 CMAP Signatures of Differentially Expressed Genes for Small Molecules
Set type: small molecule perturbation
Association: gene-small molecule associations by differential expression of gene following small molecule perturbation
Measurement: gene expression by L1000 assay

Increased expression (174):
1060P11.3, ABAT, ACOT7, ACTG2, ADCY9, ADIRF, ADRB2, AGT, ALOX5AP, ANKRD46, ANOS1, APLP2, ARHGAP29, BAMBI, BNIP3, BSG, BTG2, C1QB, CA2, CALM1, CAMK2N1, CCND2, CCNG2, CCR7, CD24,
CD3D, CDK19, CFD, CHMP1B, CIB1, CLDN10, CLU, CORO1A, CPD, CPM, CRABP1, CRISPLD2, CXADR, CYB5R1, CYFIP2, DDIT4, DEPP1, DGKA, DKK3, DNAJC6, DSTN, DUSP5, DYRK3, EPAS1, EPHA3,
EPHX1, ERBB3, FABP5, FAM107A, FAM117A, FDFT1, FEZ1, FHL1, FKBP1B, GALNT3, GLRX, GM2A, GPD1L, GPX3, GRK5, GRN, GSN, GUSBP11, H1-2, HEBP1, HECA, HGF, HIPK1, HOOK2, HS2ST1,
HS3ST1, HSPA1A, IDI1, IGFBP2, IGFBP5, IGKV1-5, IGL, IGLV2-23, IKZF1, IL32, INHBA, ITM2A, JAG1, JPT1, JUN, LAPTM5, LIPA, LPCAT1, LPIN1, LTBP1, MAN1A1, MAOA, MAP7, MFAP4, MSMO1,
MT1E, MT1G, MT1H, MT1HL1, MT1X, MTUS1, MYH10, NEBL, NFIL3, NGRN, NLRP2, NPC1, NR4A2, OAT, OSBPL8, OSR2, PAPSS1, PBXIP1, PCP4, PDE4B, PEG10, PELI1, PIP4K2C, PLA2G15, PLEKHB1,
PLS1, PPP3CA, PRDX2, PSAP, PTGDS, PTGER4, RAB11FIP1, RAB29, RAB40B, RAD9A, RAP1GAP, RGS2, RHOB, RNMT, RRP12, RUBCNL, RYBP, S100A14, SARAF, SAT1, SELENOW, SERPINB9, SERPINI1, SH3BP5, SH3YL1,
SIK1, SLC15A2, SLC1A1, SOX4, SPARC, SPTSSA, SST, ST3GAL5, STK17A, STXBP1, TBPL1, TIAM1, TIMP3, TMEM131L, TPD52, TPD52L1, TSPAN13, TUBB2A, TUFT1, TXNIP, VAT1, WDTC1, WFS1, ZNF331

Decreased expression (94):
ECPAS, LDLR, AQP9, CDCA3, STAG1, GRB14, DCBLD2, PTPN12, JADE2, MDK, NSMAF, CSF2RB, HOXC6, CXCL8, MSL1, IRAK1, RCN1, COL5A2, CBFB, KMO, GABPB1, GSAP, NBN, SFRP1, CLEC2B,
DKK1, ALDH3A1, PTGER3, UBE3A, NFKBIA, IGF2BP3, EFS, PDHX, CDKN2C, CCND1, TPBG, CDH2, HOXA10, ID4, PLBD1, MET, KEAP1, DIO2, DEK, BEX1, SLCO1B3, ZBTB20, IFITM3, STAT6, SORBS3,
AZGP1, EMP3, FIS1, CPVL, AK4, LANCL2, PAX8, LOX, PRR7, ATF1, RGS5, SUV39H1, NETO2, PLXNB2, MLLT11, PARP2, SPRY2, DLC1, FOSL1, PGLS, TGFB1I1, SCD5, ANP32B, SOCS2, MTA1,
GBE1, ANXA1, UGT2B28, TRIP6, MOK, ERBB2, EMG1, MAFF, SRSF5, MECOM, HOXB2, GSTO1, SPAG7, XIST, PLK1, HOXB7, AURKA, NME4, CBR3

Set: BRD-K74761218_-666_HA1E_6.0_h_10.0_um
